# DUSP11

Organism: Homo sapiens
Source: Enrichr library LINCS L1000 CRISPR KO Consensus Sigs
Set type: genes differentially expressed after knockdown, knockout, mutation or overexpression of the named gene
Resource: https://maayanlab.cloud/sigcom-lincs/#/Download

Up-regulated or higher (247):
ABHD2, ABHD6, ACE2, ADA2, ADD3, ADRA2A, AHNAK2, AK4, AKAP7, AKR7A2, ALDH1A1, ALDH3A2, ALDOC, AMACR, AMD1, ANO10, ANP32E, ANPEP, AOC1, AQP3, ARMCX2, ATP1A1, ATP5F1D, ATP5MC2, ATRAID,
BCL2, BHLHE41, BIN1, BMX, C1R, CALML3, CCDC47, CD302, CDC20, CDH1, CDH3, CEACAM5, CFI, CHI3L1, CHL1, CLC, CLCA1, CLEC2B, CLEC7A, COPS7A, CPVL, CREBL2, CRYL1, CST3, CTSO,
CXADR, CXCL12, CXCL14, CXCL6, CYBA, CYFIP2, DCXR, DEFA5, DEFA6, DEFB1, DLK1, DNASE1L3, DPYD, DPYSL3, DSC1, DSG3, DUT, ECI2, EFNB2, ENO2, ERG, ERLIN2, ETFB, F2RL1, FABP1,
FABP7, FAIM, FAM162A, FCGBP, FCGRT, FCN1, FECH, FGFR3, FGL2, FLOT2, FMO1, FZD1, GALNT11, GATM, GCA, GGH, GIMAP4, GIMAP6, GMFG, GNG10, GNG11, GPX1, GTPBP8, GUCY1A1, GYG1,
HLTF, HOPX, ICAM2, ID1, ID4, IFITM1, IFITM2, IMPA2, IMPDH2, ITGA2B, ITGA8, JCHAIN, KCNJ2, KLF10, KRAS, KRT1, KRT10, LAGE3, LAMC1, LAPTM4B, LCN2, LDB2, LEFTY1, LEPR, LGALS2,
LRRC17, LSM5, LST1, LTA4H, LTBP1, LXN, LY96, LYN, MANSC1, MAP2K6, MAP3K5, MARCKS, MFHAS1, MGAM, MIF, MMP12, MMRN1, MPZL2, MRPL23, MS4A4A, MSLN, MSN, MSRB1, MSRB2, NANOG,
NDN, NDUFA3, NDUFB1, NELL1, NID1, NME1, NMU, NPY1R, NRN1, NRP1, NSG1, NUCKS1, OLFM4, PADI2, PBLD, PCCA, PCSK1N, PCYOX1, PCYOX1L, PDZK1IP1, PDZRN3, PI3, PLAT, PLBD1, PLEKHA5,
PLOD2, PLS3, PLSCR4, POLR2L, PRDX2, PRDX4, PRKACB, PRKCA, PRUNE2, PTGER2, PTGER4, PTX3, QPCT, RBP1, REG3A, RHOBTB1, RNASE1, RNASE6, RNF167, RPL36, S100A12, SCAND1, SCG5, SELENOP, SERPINA1,
SERPINB4, SERPINB6, SERPINE2, SERPINI1, SLC35A5, SLC3A1, SLC47A1, SLC4A4, SLCO4C1, SMC1A, SMPD1, SNCA, SPINK2, SPINK5, SPINT2, SPP1, SPRR1B, SRGN, SRPX, SSBP2, STOM, SUCLG2, TAF15, TAL1, TEK,
TFPI, TM4SF1, TMEM176A, TMEM176B, TMEM47, TPGS2, TPI1, TRIB2, TSPAN8, TSPO, TSPYL5, TUBA1A, TXLNA, TYROBP, TYRP1, UGT2A3, ULK2, USP48, WDR7, WWTR1, XPO7, ZBTB20

Down-regulated or lower (243):
ATF4, PCNA, KRT19, SYNM, EGR1, ZBED2, CRYAB, DUSP5, CCL5, ASS1, SLBP, GNMT, TAX1BP1, CYP1A1, YME1L1, GPNMB, KMO, SEC14L1, THBS3, LITAF, PNN, DGKD, MYRF, UCP2, CHN1,
ATF7IP, HSPA1A, ZNF117, ATAD2, SNAP25, PIP4K2C, SSX1, MMP19, OSBPL2, CITED2, SYT17, HILPDA, HSPB1, HSPA9, DSP, LBH, ATF3, TRIB3, GLUL, CLDN1, MX1, RBPJ, MS4A1, L1CAM, AMIGO2,
MAFG, CXCL9, CCN2, DUSP14, ELF4, HSPA6, KRT81, TSPAN13, PDE4DIP, CA8, DUSP12, RPP38, CAP2, TIMM22, PIP, FUT9, GGA2, STATH, MUC5B, PTGES, INHBA, KRT17, WWC1, TMPRSS3, COL11A1,
AADAC, IRS2, HMOX1, OSER1, GPRC5A, UAP1, STAT6, HSPB8, YAF2, AMDHD2, DUSP10, MRPL18, EIF2S3, MSMB, BIK, ABHD4, SERPINB2, UBE2Q1, NIT1, ABHD11, LGALS8, ANO1, PAN2, INHBB, TPD52L1,
GOLGA8A, NR0B1, SLC7A6, SCGB1A1, SPRED2, FADS3, DCLRE1C, DST, KRT18, PILRB, ATP6V1C1, SLC38A1, EZR, CXCL13, GRB7, NBEA, SORL1, DAAM1, DNAJC2, HBP1, CDK7, STX4, KIN, PER1, KHNYN,
LRRC1, MAT2A, FGA, TSC22D1, BAG2, FEZ1, CNOT4, SC5D, HMBOX1, RFC5, UBR5, DDIT3, BIRC3, RAB11FIP1, COL15A1, CXCL10, THBS2, HSPH1, UBE2H, KLF6, ACTA2, MYC, PI4KA, PLEK2, FTH1,
MYO1B, MYBPC1, SDC4, CLK2, ISG20, RBM47, NFATC3, PLXNB2, AGR2, GRAMD2B, IL6, AKR1C2, TBC1D1, ORC1, SHC1, ACAN, RGL2, ZNF281, NUPR1, RGS13, HERPUD1, NXN, APOD, YIPF3, CRIP1,
SNX13, KRT7, ZNF277, PLK3, CYP1B1, LAP3, SDS, DKK1, BCL7A, RSRC2, TESC, ALDH7A1, CFD, CCR7, ITGAV, SLC12A2, STK26, TNNT1, TIMP3, NQO1, SYT1, TGFBI, ATP2B2, ZNF395, TUFT1,
CNPY3, CCNG2, CHKA, ARPP19, CD8A, PTPRF, CCNB1IP1, NUDT9, KYNU, SLC31A2, RAMP1, FGFR2, CASP2, CUX1, CCN1, RTCA, SERTAD2, LRRFIP1, CREM, COG7, USP15, VEGFA, UPK1B, ERBB3, EIF5,
RTN2, POSTN, NAT1, SULF1, ACTG2, NMD3, PTS, AHSA1, ADA, UGP2, ATP6V1D, EFHD1, LHFPL2, NDUFS2, TNFSF9, MEIS2, METRN, HSPA4L
